Organism: Homo sapiens
Source: Harmonizome dataset Carcinogenome Chemical Perturbation Carcinogenicity Signatures
Set type: small molecule perturbation
Association: gene-small molecule perturbation associations by differential expression of gene following small molecule perturbation
Measurement: gene expression by L1000 assay

Increased expression (25):
ABCC5 ADRB2 MLLT11 RPP38 KLHL21 INPP4B TIAM1 ABHD6 MAP7 LYN BACE2 KCNK1 IDE NUDT9 CDC45 CCDC85B LCN2 EPHB2 CARM1 SOCS6 CRYL1 NFATC4 ALDOC HOXA10-HOXA9 TLR4

Decreased expression (23):
CCNB2, LAP3, ANKRD10, ADI1, LDHD, PECR, DNAJA3, HERPUD1, PPP2R3C, GDF15, EIF5, TLCD3A, TRIB3, MAPK13, CASP7, CNDP2, ERO1A, NDC80, ATP6V1D, CHMP4B, TSPAN4, MAP4K4, HLA-DMA

Gene list: CRCGN012_HEPG2_24H:F23
c.i. acid red 114 2.51 um perturbation at 24 h in HEPG2 (Carcinogenome)
